Organism: Homo sapiens
Source: Harmonizome dataset CMAP Signatures of Differentially Expressed Genes for Small Molecules
Set type: small molecule perturbation
Association: gene-small molecule associations by differential expression of gene following small molecule perturbation
Measurement: gene expression by microarray

Increased expression (97):
- SPDEF (SAM pointed domain containing ETS transcription factor)
- PRLH (prolactin releasing hormone)
- RPL23AP32 (ribosomal protein L23a pseudogene 32)
- EFR3B (EFR3 homolog B)
- CYP3A4 (cytochrome P450 family 3 subfamily A member 4)
- PPARA (peroxisome proliferator activated receptor alpha)
- VGF (VGF nerve growth factor inducible)
- PSEN2 (presenilin 2)
- GNL1 (G protein nucleolar 1)
- VDR (vitamin D receptor)
- TMCC2 (transmembrane and coiled-coil domain family 2)
- CACNA1S (calcium voltage-gated channel subunit alpha1 S)
- FSCN3 (fascin actin-bundling protein 3)
- CACNA1A (calcium voltage-gated channel subunit alpha1 A)
- CEP41 (centrosomal protein 41)
- CACFD1 (calcium channel flower domain containing 1)
- XPNPEP2 (X-prolyl aminopeptidase 2)
- LILRB3 (leukocyte immunoglobulin like receptor B3)
- MOB3B (MOB kinase activator 3B)
- DNAJC4 (DnaJ heat shock protein family (Hsp40) member C4)
- TCF3 (transcription factor 3)
- MFSD11 (major facilitator superfamily domain containing 11)
- COMT (catechol-O-methyltransferase)
- CD82 (CD82 molecule)
- HOXB1 (homeobox B1)
- PRODH2 (proline dehydrogenase 2)
- FZR1 (fizzy and cell division cycle 20 related 1)
- UBQLN4 (ubiquilin 4)
- ALOXE3 (arachidonate epidermal lipoxygenase 3)
- PRDM5 (PR/SET domain 5)
- SGSM3 (small G protein signaling modulator 3)
- MMP25 (matrix metallopeptidase 25)
- ZC3H7B (zinc finger CCCH-type containing 7B)
- IHH (Indian hedgehog signaling molecule)
- DUSP26 (dual specificity phosphatase 26)
- EFNB3 (ephrin B3)
- ATP8B2 (ATPase phospholipid transporting 8B2)
- NUP214 (nucleoporin 214)
- TNK2 (tyrosine kinase non receptor 2)
- RAMP1 (receptor activity modifying protein 1)
- GIT1 (GIT ArfGAP 1)
- AGPAT2 (1-acylglycerol-3-phosphate O-acyltransferase 2)
- POMT2 (protein O-mannosyltransferase 2)
- APOBEC3C (apolipoprotein B mRNA editing enzyme catalytic subunit 3C)
- RAB2A (RAB2A, member RAS oncogene family)
- SYN2 (synapsin II)
- KIF25 (kinesin family member 25)
- NCR2 (natural cytotoxicity triggering receptor 2)
- FGFR2 (fibroblast growth factor receptor 2)
- OR2H2 (olfactory receptor family 2 subfamily H member 2)
- CTRB2 (chymotrypsinogen B2)
- ELN (elastin)
- H6PD (hexose-6-phosphate dehydrogenase/glucose 1-dehydrogenase)
- POLR2J4 (RNA polymerase II subunit J4 (pseudogene))
- NPEPL1 (aminopeptidase like 1)
- CTSS (cathepsin S)
- EIF1 (eukaryotic translation initiation factor 1)
- CTRC (chymotrypsin C)
- PRB1 (proline rich protein BstNI subfamily 1)
- PRB3 (proline rich protein BstNI subfamily 3)
- DGCR8 (DGCR8 microprocessor complex subunit)
- CPNE7 (copine 7)
- BIRC7 (baculoviral IAP repeat containing 7)
- CNTFR (ciliary neurotrophic factor receptor)
- RANBP3 (RAN binding protein 3)
- BMP2K (BMP2 inducible kinase)
- CDHR2 (cadherin related family member 2)
- HNF1A (HNF1 homeobox A)
- ERN2 (endoplasmic reticulum to nucleus signaling 2)
- TNFAIP1 (TNF alpha induced protein 1)
- PLCG1 (phospholipase C gamma 1)
- CPM (carboxypeptidase M)
- IGHA1 (immunoglobulin heavy constant alpha 1)
- PSG7 (pregnancy specific beta-1-glycoprotein 7)
- SLC12A4 (solute carrier family 12 member 4)
- TUT1 (terminal uridylyl transferase 1, U6 snRNA-specific)
- MRC2 (mannose receptor C-type 2)
- LIMS2 (LIM zinc finger domain containing 2)
- IQCC (IQ motif containing C)
- SCNN1A (sodium channel epithelial 1 subunit alpha)
- ADORA1 (adenosine A1 receptor)
- CHPF (chondroitin polymerizing factor)
- FGFR1 (fibroblast growth factor receptor 1)
- STAP2 (signal transducing adaptor family member 2)
- CRYBG2 (crystallin beta-gamma domain containing 2)
- MUC5AC (mucin 5AC, oligomeric mucus/gel-forming)
- GIPC1 (GIPC PDZ domain containing family member 1)
- WIZ (WIZ zinc finger)
- UBTD1 (ubiquitin domain containing 1)
- CHRNA2 (cholinergic receptor nicotinic alpha 2 subunit)
- SCN5A (sodium voltage-gated channel alpha subunit 5)
- ANKRD12 (ankyrin repeat domain 12)
- RNF39 (ring finger protein 39)
- CALB2 (calbindin 2)
- TNNT2 (troponin T2, cardiac type)
- PRX (periaxin)
- GNRH2 (gonadotropin releasing hormone 2)

Decreased expression (98):
AAAS ACACA ADAM15 ADRM1 ARL4A ARPC1A ASTE1 AVEN AXIN1 BCL7C CD320 CERT1 COMMD9 CTDP1 DHRS7B DHX8 DPF2 EMC9 ENDOG ENTPD6 ERCC2 FANCF GBA1LP GOLGA3 GOLM1
H2BC6 HSPA4L IFITM3 IP6K1 JMJD4 JOSD1 JPT1 KEAP1 KLHL21 LAMP5 LIG1 MAPKBP1 MPG MTG1 NADSYN1 NCAPH NDST2 NEU1 NRBP1 NUP93 NVL OGDH ORC3 PALS2 PCSK7
PCTP PEMT PIGN PIN1 PISD PKN1 POLB POP7 POR POU2F1 PPM1G PPP1R14B PPP4C PSMD8 PTOV1 PTPRCAP RAB4B RABEPK RASSF1 RBM10 RHOH RNASEL RPUSD2 RUVBL2 S1PR4
SAC3D1 SLC38A12 SMG9 SNX6 SPR STARD3 TAF12 TGFBRAP1 TMEM106C TMEM109 TMEM184B TRAPPC12 TRMT2A TSSC4 TTC23 TWNK VILL VPS28 WDR46 WDR6 ZC3H12A ZC3H3 ZNF395

Gene set: chlortetracycline-2042
